Gene list: Retinoic acid 444795 mouse GSE1588 sample 3631
Species: Mus musculus
Database: Enrichr library Drug Perturbations from GEO
Study: GSE1588
Set type: genes differentially expressed after treatment with a drug or compound
Resource: http://www.ncbi.nlm.nih.gov/geo/

Up-regulated or higher (253):
1110004F10Rik 2810025M15Rik Abracl Adh5 Aimp1 Aimp2 Anapc11 Arg1 Arln Atox1 Atp1b3 Atp5c1-ps Atp5mj Atp5mk Atp5po Atp6v1g1 B2m Bcap31 Birc6 Bmi1 Cacybp Ccnb1 Cct4 Cct5 Cd24a
Cdc42 Cetn3 Chordc1 Cks1b Cks2 Cmtm7 Cnbp Cnih1 Commd6 Cops5 Cox17 Cox5b Cox6a1 Cox6c Cox7b Cox7c Crabp2 Csn3 Cstb Ctsl Cyb5a Cyba Dctpp1 Dcun1d5 Dnaja1
Dnph1 Dnttip2 Dpm1 Dpm3 Dscaml1 Dynll1 Ect2 Eif1ax Eif4a2 Epb41l4aos Fabp5 Fdx1 Fmc1 Fxn Gas1 Gas5 Glrx3 Gm11353 Gm15772 Gm3724 Gm6570 Gng10 Gng5 Golph3 Gtf2b
Guk1 H3f3a Hat1 Hdgf Hif1a Higd2a Hint1 Hoxa1 Hoxa5 Hoxb5 Hprt1 Hsd17b10 Hsd17b12 Hspe1 Immp1l Itm2b Jtb Jund Krtcap2 Laptm4a Lgals1 Lsm3 Ly6c1 Mad2l1 Med27
Mpc2 Mrpl16 Mrpl23 Mrpl24 Mrpl52 Mrps21 Mtch2 Myef2 Nars1 Ndfip1 Ndufa2 Ndufa5 Ndufa7 Ndufa9 Ndufab1 Ndufb11 Ndufb5 Ndufc1 Ndufs6 Nhp2 Nicol1 Nop10 Npm3 Nsa2 Nudt19
Oaz1-ps Ostc Park7 Pcna Pdcd5 Phf5a Pigx Polr2g Polr2h Polr2l Polr3k Ppa1 Ppic Ppid Prdx1 Prdx6 Prkar1a Prmt1 Psma3 Psma4 Psma5 Psma6 Psmb2 Psmb3 Psmb5
Psmb6 Psmc6 Psmd14 Psmd6 Psmd8 Ptp4a1 Rab18 Rab5if Rack1 Rars1 Rbp1 Rin2 Rnf11 Rnf181 Romo1 Rpl18 Rpl19 Rpl22l1 Rpl23a Rpl27a Rpl28 Rpl34 Rpl36 Rpl37 Rpl37a
Rpl41 Rpl5 Rpl6 Rplp0 Rplp1 Rps10 Rps15a Rps16-ps2 Rps17 Rps19 Rps23 Rps26 Rps27a Rps27rt Rps28 Rps3 Rps3a1 Rps5 Rps6 Sdhaf1 Sec11a Sec61g Selenot Sft2d1 Skap2
Skic8 Skp1 Slirp Snrnp25 Snrpd2 Snrpd3 Snrpe Snu13 Sox2 Spsb1 Srsf11 Srsf2 Stmp1 Strap Suclg1 Sypl1 Taf1d Taf9-ps Timm13 Timm17a Timm23 Timm8a1 Tmed7 Tmem14c Tmem165
Tmem167 Tmem230 Tmem41b Tmod3 Tmsb4x Tmx1 Tomm7 Tpt1 Tra2b Trappc1 Tsku Txn1 Txndc9 U2af1 Ubb Ubl5 Ufc1 Uqcrb Uqcrh Uqcrq Usp1 Vbp1 Vkorc1 Vps4a Yif1a
Zfp36l1 Zranb2 Zwint

Down-regulated or lower (347):
4833439L19Rik, Aamp, Abcf1, Acaa2, Acly, Actb, Actn4, Actr3, Adcy6, Ahcyl1, Ahnak, Akr1a1, Alyref, Anapc2, Anapc5, Ankrd1, Anp32b, Anxa2, Anxa5, Anxa6, Ap1s1, App, Arf1, Arf5, Arfgap2,
Arglu1, Arhgap1, Arhgdia, Arhgef7, Arl2bp, Arpc4, Atf4, Atp5f1a, Atp6v0b, Atp6v0c, Atxn7l3b, Banf1, Basp1, Bin1, Brox, Bsg, Cab39, Cachd1, Cacul1, Cadm1, Calm2, Calu, Capns1, Capza1, Ccn2,
Ccnd3, Cct3, Cct7, Cd81, Cdc20, Cdc37, Cdc42se1, Cdk2ap1, Cdk4, Cdkn1c, Cfl1, Chd4, Cldn6, Clic1, Clic4, Clptm1, Cltc, Cnn2, Cnot1, Cog6, Col1a1, Col1a2, Col4a2, Col5a2, Copa,
Cops8, Coro1c, Crebbp, Crmp1, Csnk1d, Csnk1e, Csnk1g2, Csrp1, Csrp2, Ctbp1, Ctdsp2, Ctnnb1, Ctps1, Ctsd, Cttn, Cyth2, Dazap2, Ddah2, Ddb1, Ddx39b, Ddx5, Dpp3, Dstn, Dusp1, Dync1h1,
Eef1a1, Eef2, Efnb2, Egln2, Eid1, Eif1, Eif2s3x, Eif3b, Eif3c, Eif3d, Eif6, Eno1b, Erdr1x, Ergic3, Ewsr1, Fabp7, Fasn, Fkbp1a, Fkbp9, Flnb, Flot1, Fpgs, Fscn1, Fstl1, Fth1,
Ftl1-ps2, Fzd2, Gabarap, Gapdh, Rgs16, Gdi1, Get3, Glipr2, Glmp, GM19286, GM20341, Gnai3, Gnas, Gnb1, Gnb2, Gpc3, Gtf2i, H1f0, H2-D1, Hars1, Hdac1, Hdac5, Hmgb3, Hnrnpd, Hnrnph1,
Hnrnpm, Hsp90ab1, Hsp90b1, Hspa5, Hspa9, Hsph1, Idh2, Ier2, Igf1r, Igf2, Igf2bp1, Igf2bp2, Ilk, Inppl1, Itm2c, Itsn1, Jpt1, Kctd10, Klc1, Klf6, Kpnb1, Krt8, Lamp1, Larp1, Lats2,
Ldha, Ldlr, Lima1, Lmna, Lpp, Lrrc59, Lrwd1, Maged1, Maged2, Mapk14, Mapk6, Marchf6, Marcks, Marcksl1, Mat2a, Mbd3, Mcam, Mcm3, Mcm7, Mest, Mfap2, Mfge8, Mfsd1, Midn, Mlf2,
Morf4l1, Mrfap1, Msn, Myadm, Myh9, Myl12b, Ndufs2, Ndufv1, Nes, Nisch, Nono, Npc2, Nrep, Nt5dc2, Nucks1, Nucleolin, Numa1, Id3, Osbpl5, Pabpc1, Pabpn1, Pcbp1, Pcbp2, Pdia4, Pea15a,
Phf23, Pkm, Plk2, Plp2, Polr2m, Ppm1g, Ppp2r1a, Ppp4c, Prkcsh, Prpf6, Prrx2, Psmd3, Ptov1, Ptpn1, Ptpn9, Ptprf, Ptprs, Puf60, Qars1, Rab11b, Rac1, Ran, Rbx1, Rhob, Rnasek,
Rnf10, Rnf5, Rnps1, Rpl8, Rps7, Rragc, Rrp1, Rsl24d1, Rtn4, Ruvbl2, Sae1, Safb, Samm50, Sar1a, Saraf, Sat1, Sec16a, Sec61a1, Septin7, Serpinb6a, Serpinh1, Sgta, Shisa5, Slc25a1, Slc38a4,
Slc39a7, Slc3a2, Smarca4, Snd1, Snx4, Socs2, Sod1, Sox11, Sparc, Spats2, Spns1, Add1, Srsf9, Ssrp1, Stmn1, Stub1, Surf4, Tagln, Tagln2, Tcf12, Tcf7l1, Tdg, Tgfb1i1, Tgif1, Thbs1,
Thrap3, Thumpd1, Timp3, Tmem43, Tnpo2, Tnpo3, Top1, Tpbg, Tpi1, Tpm1, Tpm4, Trim28, Trip6, Trp53, Trpc4ap, Tuba1a, Tuba1b, Tuba1c, Tubb3, Tubb3-ps1, Tubb5, Txndc5, Txnl4a, Txnrd1, U2af2,
Uba1, Ubap2, Ube2l3, Ube2n, Ube2v1, Ubp1, Ubr4, Ubtf, Uhrf1, Uqcrc1, Usp5, Vasp, Vcan, Vcl, Wbp1l, Wdr1, Wdr6, Ybx1, Ywhag, Ywhah, Ywhaz, Znrd2
